Organism: Homo sapiens
Source: Enrichr library LINCS L1000 Chem Pert
Set type: genes differentially expressed after treatment with a drug or compound
Resource: https://clue.io/

Up-regulated or higher (26):
ALDH3A2, ASIC2, ASPN, BATF, BNC2, C1orf35, CACNA1I, CAPN10, CCR9, CEP72, CLDN15, CTBP2, DSG2, H2BC8, HSPH1, INF2, LAP3, MPP3, OGFRL1, POLR2I, RAD50, SH3BP5, SLC5A6, ZNF821, ZNF83,
ZW10

Down-regulated or lower (24):
- ASS1 (argininosuccinate synthase 1)
- BACH1 (BTB domain and CNC homolog 1)
- BIRC3 (baculoviral IAP repeat containing 3)
- BMP2K (BMP2 inducible kinase)
- C6orf62 (chromosome 6 open reading frame 62)
- CACYBP (calcyclin binding protein)
- CCND3 (cyclin D3)
- DAXX (death domain associated protein)
- DDX27 (DEAD-box helicase 27)
- DHRS2 (dehydrogenase/reductase 2)
- DRD1 (dopamine receptor D1)
- FOXG1 (forkhead box G1)
- GAP43 (growth associated protein 43)
- HSPA1A (heat shock protein family A (Hsp70) member 1A)
- ISL1 (ISL LIM homeobox 1)
- KEAP1 (kelch like ECH associated protein 1)
- MAPK13 (mitogen-activated protein kinase 13)
- NALF2 (NALCN channel auxiliary factor 2)
- NPBWR2 (neuropeptides B and W receptor 2)
- PNLIPRP2 (pancreatic lipase related protein 2 (gene/pseudogene))
- PSMD2 (proteasome 26S subunit ubiquitin receptor, non-ATPase 2)
- RARB (retinoic acid receptor beta)
- ST3GAL6 (ST3 beta-galactoside alpha-2,3-sialyltransferase 6)
- TOP2A (DNA topoisomerase II alpha)

Gene set: CPC006 HEPG2 6H-compound 58-88.8
